# GSE100067 IsletMacroph-Pancreat-Dendrit Mm

Organism: Homo sapiens
Source: Enrichr library Diabetes Perturbations GEO 2022
Set type: genes differentially expressed in disease samples or models against controls
Resource: https://appyters.maayanlab.cloud/#/Gene_Expression_T2D_Signatures

Down-regulated or lower (197):
LY75, TCF7, CCL5, DKKL1, TBC1D10C, HEPACAM2, PGLYRP2, PROM2, WDR86, NTNG2, DSCAML1, ZAP70, ADGRA2, GAL3ST2, HSH2D, LEF1, IL15RA, NECTIN1, NCK2, ECE1, GLIPR2, MAPK13, CD3G, ARHGAP8, XCR1,
BPIFB2, B3GNT5, LRRC1, SEMA7A, ARL14, UCP1, MAB21L3, IL4I1, CPNE4, SH2D5, SPINT2, STK32C, HEATR9, SYNPO2, ITK, SIDT1, DBN1, KIT, OSBPL5, IL27RA, CYP8B1, LAT, SLC24A1, RNASE1, SLC25A29,
THBS4, NOTCH4, SLCO5A1, IGF2R, SNPH, SEMA4F, CCIN, EPSTI1, LAD1, STAP2, HCN3, LRRK2, ADCY6, MICALL2, COLQ, SH2D2A, ANKRD35, TTC39A, CCL22, ABCA13, CYSTM1, LTBP2, RAB26, IL2RB, CNGA2,
CCSER1, TMEM150C, CTTNBP2, PTHLH, ADAM22, DUSP5, KHDRBS3, UTF1, INSM1, CD3E, CHSY3, CRISPLD2, CELA3B, HTR7, PAX5, CYB5R2, CCL19, RHOF, PDZK1IP1, FNDC7, ST3GAL5, DUSP14, DLGAP3, IKZF4, CLEC9A,
TRAF4, BTLA, SLC4A8, ALDH1A2, TSHZ3, SNX22, CACNA1S, EXOC3L4, ADORA2A, SERPINB9, GPR33, MEX3B, LPO, AIRE, MREG, TNFRSF4, FAH, CDHR1, MXD1, EVA1A, BDH1, ARHGAP28, SLC22A23, ICOS, GP2,
ESYT3, MPZL2, CELA2A, ZFP57, FCMR, PALLD, CNNM1, OPRD1, CACNB3, NDRG1, NUDT17, SYT17, FLT3, CD79A, ERBB2, CCR7, CD8A, IZUMO1R, ANKRD33B, ITGA3, HSD11B1, MST1, SCN4B, CARD14, ENO2,
PACSIN1, RHPN1, PRRT1, SLC6A13, CXCR5, ASPRV1, PHF24, DPP4, POU2AF1, PLA2G4F, ITGAE, IKZF3, TNFRSF9, DKK3, FCHO1, CPA1, DGKK, GCSAM, INSL6, AFF3, SOCS1, PROSER2, FNDC5, ADAM8, CLPS,
BCL2L14, CLEC1A, GPR4, GREM1, CDKN2B, GYPC, GPC1, ADAM23, ENO3, MICAL3, ARC, NET1, MYB, ALPL, FFAR4, CD19, CLNK, NPTX2, FSCN1, PCBP4, WDFY4, NTN5

Study: GSE100067
